Organism: Homo sapiens
Source: Harmonizome dataset CMAP Signatures of Differentially Expressed Genes for Small Molecules
Set type: small molecule perturbation
Association: gene-small molecule associations by differential expression of gene following small molecule perturbation
Measurement: gene expression by microarray

Increased expression (99):
AHNAK2, ANKMY1, ARMCX1, ARMCX2, BBX, BLVRA, BTN2A2, C3, CASZ1, CAVIN1, CCN1, CEMIP, CEP104, CNNM2, CNPPD1, DNAJC6, EFNB3, EGR1, EIF2AK1, ENPP4, ETV5, EVA1B, FYN, GLRX, GPC4,
GPM6B, GPRC5B, GYG2, HLA-A, HPS1, IL11, JAG1, KCNS3, KIF5C, KLHL23, LIN7A, LINC03124, LMAN1, LYN, LYPD1, MAP1B, MAPKAPK2, MECOM, MICAL1, MID1, MMD, MTSS1, MXI1, NDRG2, NPTX1,
PAPPA2, PGBD5, PGM1, PIGQ, PLIN2, PPP2R3A, PPT2, PROS1, PTCH1, RAB29, RASSF2, REEP1, REEP2, RGS19, RNF2, RPL13P5, SDC2, SERPINB9, SFXN3, SLC22A4, SLC30A3, SLC8B1, SNCA, SORBS3, SOX4,
SP1, SRPX, ST3GAL5, STX1A, STXBP1, TESC, TMEFF1, TMT1A, TOX4, TRIP11, TTC33, TTC9, TUBA4A, TUBGCP4, ULBP2, UTRN, VGF, WIPI1, ZCCHC24, ZER1, ZNF204P, ZNF227, ZNF442, ZNF606

Decreased expression (99):
- USP5 (ubiquitin specific peptidase 5)
- PCNT (pericentrin)
- BAP1 (BRCA1 associated deubiquitinase 1)
- ZNF324 (zinc finger protein 324)
- USP21 (ubiquitin specific peptidase 21)
- KAT2A (lysine acetyltransferase 2A)
- CLDN15 (claudin 15)
- LMNB1 (lamin B1)
- MXD3 (MAX dimerization protein 3)
- THBS3 (thrombospondin 3)
- ZNF574 (zinc finger protein 574)
- CCT6B (chaperonin containing TCP1 subunit 6B)
- TRAPPC14 (trafficking protein particle complex subunit 14)
- KEAP1 (kelch like ECH associated protein 1)
- CAD (carbamoyl-phosphate synthetase 2, aspartate transcarbamylase, and dihydroorotase)
- PHACTR4 (phosphatase and actin regulator 4)
- GID4 (GID complex subunit 4 homolog)
- TLN1 (talin 1)
- DHRS3 (dehydrogenase/reductase 3)
- DNAJB2 (DnaJ heat shock protein family (Hsp40) member B2)
- ZNF33B (zinc finger protein 33B)
- RPS6KA4 (ribosomal protein S6 kinase A4)
- ZBTB38 (zinc finger and BTB domain containing 38)
- SMPDL3B (sphingomyelin phosphodiesterase acid like 3B)
- TRAPPC2 (trafficking protein particle complex subunit 2)
- RABGGTA (Rab geranylgeranyltransferase subunit alpha)
- KDM5C (lysine demethylase 5C)
- ACAD10 (acyl-CoA dehydrogenase family member 10)
- MRPL17 (mitochondrial ribosomal protein L17)
- HIVEP1 (HIVEP zinc finger 1)
- RNPEPL1 (arginyl aminopeptidase like 1)
- METTL25B (methyltransferase like 25B)
- MRNIP (MRN complex interacting protein)
- FNTB (farnesyltransferase, CAAX box, subunit beta)
- MCM9 (minichromosome maintenance 9 homologous recombination repair factor)
- TBX19 (T-box transcription factor 19)
- HSD17B1 (hydroxysteroid 17-beta dehydrogenase 1)
- TGFBI (transforming growth factor beta induced)
- PBLD (phenazine biosynthesis like protein domain containing)
- MPDU1 (mannose-P-dolichol utilization defect 1)
- MSL2 (MSL complex subunit 2)
- CCP110 (centriolar coiled-coil protein 110)
- UBXN8 (UBX domain protein 8)
- CEMIP2 (cell migration inducing hyaluronidase 2)
- FAAP24 (FA core complex associated protein 24)
- POMGNT1 (protein O-linked mannose N-acetylglucosaminyltransferase 1 (beta 1,2-))
- ERN2 (endoplasmic reticulum to nucleus signaling 2)
- DUSP8 (dual specificity phosphatase 8)
- ZNF205 (zinc finger protein 205)
- ALG12 (ALG12 alpha-1,6-mannosyltransferase)
- UBQLN4 (ubiquilin 4)
- RIPK4 (receptor interacting serine/threonine kinase 4)
- PARG (poly(ADP-ribose) glycohydrolase)
- ACVR2B (activin A receptor type 2B)
- WDR76 (WD repeat domain 76)
- CD320 (CD320 molecule)
- CCDC186 (coiled-coil domain containing 186)
- PARP16 (poly(ADP-ribose) polymerase family member 16)
- KANSL2 (KAT8 regulatory NSL complex subunit 2)
- CAMTA2 (calmodulin binding transcription activator 2)
- SLC9A2 (solute carrier family 9 member A2)
- SMA4
- ZNF250 (zinc finger protein 250)
- PAN2 (poly(A) specific ribonuclease subunit PAN2)
- TMEM39B (transmembrane protein 39B)
- UBIAD1 (UbiA prenyltransferase domain containing 1)
- EFNA1 (ephrin A1)
- PWP2 (PWP2 small subunit processome component)
- IRF6 (interferon regulatory factor 6)
- CSTA (cystatin A)
- ACYP2 (acylphosphatase 2)
- TMEM177 (transmembrane protein 177)
- OFD1 (OFD1 centriole and centriolar satellite protein)
- USP18 (ubiquitin specific peptidase 18)
- ALPK1 (alpha kinase 1)
- MTHFS (methenyltetrahydrofolate synthetase)
- GTF2I (general transcription factor IIi)
- ARMC6 (armadillo repeat containing 6)
- EEF2KMT (eukaryotic elongation factor 2 lysine methyltransferase)
- KATNIP (katanin interacting protein)
- GINS4 (GINS complex subunit 4)
- ZMAT3 (zinc finger matrin-type 3)
- TBC1D17 (TBC1 domain family member 17)
- GUSBP3 (GUSB pseudogene 3)
- LINC00115 (long independently transcribed non-coding RNA 115)
- NSD1 (nuclear receptor binding SET domain protein 1)
- AP5S1 (adaptor related protein complex 5 subunit sigma 1)
- CYP20A1 (cytochrome P450 family 20 subfamily A member 1)
- SLC20A2 (solute carrier family 20 member 2)
- SMARCB1 (SWI/SNF related BAF chromatin remodeling complex subunit B1)
- PEPD (peptidase D)
- YJU2 (YJU2 splicing factor homolog)
- DHDDS (dehydrodolichyl diphosphate synthase subunit)
- SLC26A6 (solute carrier family 26 member 6)
- CTDP1 (CTD phosphatase 1)
- SH2D4A (SH2 domain containing 4A)
- SMPD2 (sphingomyelin phosphodiesterase 2)
- RIBC2 (RIB43A domain with coiled-coils 2)
- TNKS2 (tankyrase 2)

Set: valproic acid-1634
